Set: NN'-Diphenyl-P-Phenylenediamine-1000 mg/kg in CMC-Rat-Liver-5d
Species: Rattus norvegicus
Database: Enrichr library DrugMatrix
Set type: genes differentially expressed in rat or human cells and tissues after a compound
Resource: https://ntp.niehs.nih.gov/drugmatrix/

Up-regulated or higher (302):
Gucy1b2, Pop5, Samm50, Rps3a, Prodh2, Il6st, Reep6, Ldha, Ang, Tmt1a, Rpl6, Eif5b-ps1, Selenop, Gckr, Fahd2a, Trak1, Apoe, Serpina3m, Naxd, Osgin1, Dio1, Mlycd, Chkb, Hpn, Sh2b1,
Cope, Eif4e2, Ldhd, Rpl32, Mgat4b, Ugp2, Gne, Lamp1, RGD1561181, Otc, Chka, Ube2l6, Tmem176a, Fem1b, Csde1, Cops4, Selenow, Slc37a4, Dhrs7c, Rbis, Csad, Dcxr, Tob2, Cyp51, Rbbp7,
RGD1564906, Ppa1, Stap2, Smpd1, Rnf139, CES5, Klkb1, Ces1e, Echs1, Pitpnb, Cdip1, Tst, Tmem256, Gpat4, Klf9, Tyrobp, Psmb3, Clcc1, Ntmt1, Plbd1, Nherf1, Hadh, Depp1, Adh1c, Trap1,
Mgst1, Eif3h, Emc3, Amacr, Mat1a, Mrpl14, Cyp2a2, Fmc1, Jtb, Schip1, Tln1, Rps15, Arap1, Ip6k1, Lrp1, Eci3, Atp5mc2, Papolb, Rtcb, Acads, Plpp3, Abat, Slc4a2, Prdx1, Stau1,
Orm1, Pkdcc, Phpt1, Tars1, RGD1565157, Glyatl2, Stard10, Rnaset2, Cyp3a18, Usp5, C18h18orf32, Rack1, Kmt2b, Cpb2, Serpina3n, Hacl1, Fbxl14, Nqo1, Gstt3, Apoa5, Itih3, Pgap2, Slc27a2, Chchd4, Col18a1,
Commd6, Pgcka1, Cpt2, Prph, Rida, Saysd1, Slc10a1, Serpina10, Fgb, Apcs, Rex1bd, Amigo2, Lmbrd1, Ran, Ammecr1l, Selenof, Napa, Mst1, Derl1, Psme1, Hibadh, Lyve1, Pigr, Akr7a3, Polg,
Emc10, Pnp, Stt3b, Jup, S100a16, Bsg, Myh9, Nit2, Amfr, Cpq, Tsku, Fitm1, Apoa1, Anapc2, F5, Txndc15, Rps19, Rpl12, Cyp1a2, Rps8, Ndufb8, Ostf1, Furin, Gnpnat1, Cavin3,
Fbxw5, Fads1, Clk4, Cd302, Dnajc15, Psma6, Hexa, Ephx1, Atp5mf, Timm10, Psmb10, Tmem205, Pcyt2, Akr1d1, Ugt2b15, Srd5a1, Gstm1, Gsta3, Psmb7, Znrf1, Usp3, Enpp2, Sod1, Pgrmc1, Nop9, Tmed9,
Eif2s1, Timm13, Eef1b2, Nr1h3, Scamp4, Nit1, Litaf, Fcna, Rnls, Pon1, Onecut1, Ephx2, Polg2, Mtarc1, Acadm, Ddc, Mrpl18, C9, Aspg, Atp5po, Rpl39, Pmpca, Serpina11, Anpep, Abcc2,
Irf2bpl, Naxe, Dhrs3, Ttn, Pbld1, Gsta2, Abcb11, Serping1, Dhrs1, Abcc6, Rpl10, Hoga1, Pigu, Prdx2, Acat1, Tm9sf2, Slc22a18, Retsat, Acadvl, Sparc, Pdlim1, Rps6, Dus1l, UGT1A6, Acox1,
Ahcy, Actl6a, Creg1, Acadl, Papss2, Nr1h4, C3, Uqcrh, Rps10, Cyp2c6, Aif1, C1h11orf58, Laptm4b, Copz1, Ca3, Itih4, Cox7b, Cebpa, G6pc1, Nudt4, Plg, Psmd13, Gamt, Htra1, Psma5,
Igfbp3, Tbca, Arhgap21, Nrep, Rps17, Pccb, Pfdn5, Srsf5, Acox2, Ftcd, Serpina3c, Hsd3b7, Hhex, Tbce, Rpl10a, Nme3, Ces1c, Uso1, Nme1, Cd74, St3gal6, Nr0b2, Irak1, Crem, Use1,
Usf2

Down-regulated or lower (298):
Ugdh Pdlim5 Pgap6 Hrg Wfdc2 SULT1C1 Nipsnap3a Pttg1ip Arf4 Glul Apoa2 Dapk1 Fmo5 Fbp1 Creld2 Dynlt3 Ppp1r3c Acp2 Fmo1 Aldh6a1 Tubb4b Cyp2c11 Ehhadh Tardbp Vdac3
Cideb Cops9 Chpt1 Pck1 Nfe2l2 Rcbtb2 Fkbp1a Mrpl16 Rps20 Hspa8 Cyp3a9 Hsd17b6 Serpini2 Acly Enpep Ccdc47 Tm9sf1 Psmc2 Atp5f1a Ndufb7 Calm3 Sorbs1 Hmgn1 Pdia4 Adtrp
Perp Tfrc Dync1i2 Gnmt Mdh2 Prpsap2 Rbp1 RT1-Da Isca2 Tln2 Clta Ybx3 Rrp7a Lamtor2 Cycs Tram1 Pdia3 Lage3 F10 Banf1 Abhd8 Rps11 Rab29 Jchain Lamp2
Polr2i Med1 Trappc1 Sdhb Cxxc5 Npm1 Inhbe Pemt Apoc1 Ubl3 Oas1k Fasn Map2k5 Icam1 Dnpep C13h1orf115 Nptxr Clu Ghdc C5h1orf210 Trappc13 Alad Hal Pdk4 Cyp2c22
Sult1e1 Nnt Bcap31 Acaa1b Cdipt Marchf6 Aadat Gbe1 Serpind1 Lman1 Akr1c14 Dusp2 Timm8a1 Asgr2 HSD3B Ssna1 Ubqln1 Akap4 Prdx4 Sec11a Fetub Cdh1 Oaf Sub1 Pdcd2
Gc Vdac2 Cdc42 Acss2 Comt Pklr Capn15 Ibsp Fth1 Cyb5a Mrps5 Tsen34 Pecr Snx3 Mif LOC120101643 Adora3 Stmn1 Psmc5 Snw1 Cept1 Ifrd1 Ndufb10 Gk Ctsh
Mrpl15 Tmem150a Mrpl42 Ndufa10l1 Ndufs7 Dusp11 Popdc2 Hspe1 Ccl6 Rdh11 Mtarc2 Plcg1 Acsl1 Gdi2 Rdh7 C4bpa Hp Kank1 Ptgr1 Scp2 Prelid1 Atp6ap2 Msmo1 Atp5mc3 Ube2b
Psma4 Slc22a1 LOC120102456 Ddx1 Sars1 Sephs2 Mrps35 Zfp36l1 LOC685548 Shfl Asic3 Spcs3 Canx C1s Psmb4 Atp5f1d Hprt1 Psma1 Mal2 Slc39a4 Fam162a Mbl1 Rnase4 Acta2 Crot
Aldh3a2 Sc5d Phlda3 Prkd3 Pabir1 Ninj1 Ttc13 Thap3 Slco2b1 Pah Uba2 Slc19a2 Cyp7a1 C1qbp Tprg1l Mpc1 G0s2 Sts Tacr1 Sf3b2 Atp5mc1 Insig2 Gadd45a Upb1 Cxcl12
Glod5 Septin9 Kcna2 Auh Jun Alb Cdh17 Mmp2 Smad5 Copb2 Cbs Cth Mrfap1 Herpud1 Adi1 Atf3 Ppp4r3a Etfb Rpsa Cib1 Swi5 Msrb1 Tspan31 Sumo3 Hnrnpm
Akr1a1 Cltc Smim14 Baat Decr1 Pmvk Havcr1 Tarbp2 Pcbp1 Enpp3 Dusp7 Dgat2 Vtn Asgr1 Cyp2e1 Kynu Sult1a1 Nipsnap1 Ece1 C1h19orf12 Ldhal1 Faap24 Spp2 Tsc22d1 Slc25a10
Clpx Psmd2 Eif5 Abi1 Hmga2 Nlgn2 Dpp4 Txn1 Scn4a Lcat Tat Mgmt Adss2 Serbp1 Dstn Prodh1 Tagln2 Vps51 Ankrd13c Ndufa5 C2 Btg2 Tmem135
